crizotinib_NCI-H1792
Homo sapiens, Harmonizome dataset Tahoe Therapeutics Tahoe 100M Perturbation Atlas

crizotinib perturbation in NCI-H1792 cell line (Tahoe Therapeutics)

Set type: drug perturbation
Association: gene-drug perturbation associations by differential expression of gene following drug perturbation
Measurement: gene expression by RNA-seq

Increased expression (100):
SDK1, RICTOR, NAMPT, FAM13A, KDM2A, PCBP2, KMT2C, UBR5, GBE1, USP34, NAV2, RBM39, ITPR1, PRELID2, EFNA5, AGAP1, TRIO, CDH13, PTK2, RBPJ, MEF2A, HIVEP2, ELL2, USP3, GPRC5A,
PARP8, PIAS2, PDE4D, FHIP1A, UBA6, PDK3, ZNF292, HSP90AB1, NGLY1, CAMK1D, HELZ, RBMS3, ANO6, OGA, GRB10, PLOD2, SLC5A3, BIRC6, GOLGA4, ERO1A, TMSB4X, RUNX1, ZFAND3, WAC, SOD2,
EPS8, PARD3, JMJD1C, CXCL8, RAB8B, ANXA1, SMAD3, NBAS, AHR, ATP13A3, TAS2R14, AKAP13, XPO1, KDM3A, SUCO, MARCHF6, ESYT2, UBE2E2, DYRK1A, SPAG9, RAB1A, FMNL2, ADD3, BBX, ECPAS,
PPP2R2A, EEF2, RB1CC1, MYCBP2, ARHGAP32, LRRFIP2, RNF145, COG5, MYO1B, KTN1, CDH2, ASCC3, KANSL1, NFAT5, SLC41A2, MARK3, SBF2, QKI, RIOK3, PELI1, KCMF1, CNOT2, GPC6, TXNRD1, NHSL1

Decreased expression (100):
GAPDH, CD44, TMSB10, CD55, OSMR, GLCCI1, MYC, PITPNC1, LOX, NTN4, MT2A, EGR1, VIM, TNNC1, NCOA7, FTL, IER3, STC1, KYNU, PALM2AKAP2, PTMA, GFPT2, CSGALNACT1, EIF1, PAPPA,
SEMA3A, HSP90B1, TGM2, RPS19, COXFA4L3, PHLDA1, IL1R1, RPL36, KSR1, RAD51B, RPLP1, RPL32, HMGA2, NPC1, ZEB2, BPTF, RPL35A, LOC102724023, MX2, ZBTB20, RPLP2, RPL28, RPL31, MAP1B, ZBTB38,
FN1, RPL23, HEG1, RPS13, EXT1, CYP1B1, VCL, ZFP36L1, IFI6, FAM20C, GLIS3, SAMD9, FHL2, AADAC, GLIPR1, RPS29, HSPA5, HTRA3, NHS, LOC112694756, RNF24, TM4SF1, NDRG1, RPL19, SIPA1L1,
TIMP1, HLA-B, EVA1C, DDX60L, SYAP1, RIGI, VDAC1, STK38L, S100A6, S100A9, SEMA4B, IFITM3, RPS8, RPS27, VRK2, SOX4, CLMP, RPS6, KLF6, IFI16, SERPINB1, RPL18, ANGPTL4, GNB1, LGALS1
